Gene set: trazodone-2379
Species: Homo sapiens
Database: Harmonizome dataset CMAP Signatures of Differentially Expressed Genes for Small Molecules
Set type: small molecule perturbation
Association: gene-small molecule associations by differential expression of gene following small molecule perturbation
Measurement: gene expression by microarray

Increased expression (99):
ABLIM3, ADAM28, ADCY1, AGPAT3, AKAP4, ARID3B, ARNT, ARRB2, ASPH, ATOSB, AXL, BICDL1, CACNA2D1, CAPN2, CAT, CCL22, CCL23, CCSER2, CD300C, CD3D, CD84, CDK3, CDKL1, CGA, CRABP2,
CRAT, CSHL1, DAB2, DCAF15, DGCR8, DLC1, DOCK6, DSTYK, DTNA, DZANK1, DZIP3, EMP2, ESR1, ETV7, FERMT2, GATA2, GCNT2, GPR153, GSPT2, HDGFL3, HOXB5, HTR4, IDI2-AS1, IKZF1, ISYNA1,
KIF13B, KIR2DL3, KLK7, LIMS2, LINC00260, LPAR2, LY96, MAPK8IP1, MEF2C, MINDY2, MYL11, NR0B2, NR4A2, OAZ3, OTUB1, PDE4DIP, PDE8B, PDLIM4, PHAF1, PHF8, PI4K2A, PLA2G6, PLCB1, PLCG1, RARRES2,
RBFOX2, RBPMS, RHBDD3, RHBDF2, RSPH14, RTL8A, RUNDC3A, SCARF1, SEZ6L2, SIK2, SLC11A1, SLC20A2, SLC48A1, SMAD3, SOX10, SPDEF, STBD1, TEF, USP2, WNT16, WSCD1, XDH, ZCCHC24, ZNF205

Decreased expression (97):
- RAB3IL1 (RAB3A interacting protein like 1)
- TMC7 (transmembrane channel like 7)
- CCDC71 (coiled-coil domain containing 71)
- EML4 (EMAP like 4)
- PIN1 (peptidylprolyl cis/trans isomerase, NIMA-interacting 1)
- SLC22A14 (solute carrier family 22 member 14)
- FBRS (fibrosin)
- HAMP (hepcidin antimicrobial peptide)
- H2BC6 (H2B clustered histone 6)
- ACADSB (acyl-CoA dehydrogenase short/branched chain)
- DYRK3 (dual specificity tyrosine phosphorylation regulated kinase 3)
- FGL1 (fibrinogen like 1)
- AVPI1 (arginine vasopressin induced 1)
- TRAF2 (TNF receptor associated factor 2)
- STXBP1 (syntaxin binding protein 1)
- DNAJA4 (DnaJ heat shock protein family (Hsp40) member A4)
- ZMYM3 (zinc finger MYM-type containing 3)
- CA11 (carbonic anhydrase 11 (inactive))
- NOL12 (nucleolar protein 12)
- ACP6 (acid phosphatase 6, lysophosphatidic)
- YJU2 (YJU2 splicing factor homolog)
- EEIG1 (estrogen-induced osteoclastogenesis regulator 1)
- PODXL2 (podocalyxin like 2)
- SLC22A5 (solute carrier family 22 member 5)
- ELAC1 (elaC ribonuclease Z 1)
- WFDC2 (WAP four-disulfide core domain 2)
- NTSR1 (neurotensin receptor 1)
- CDA (cytidine deaminase)
- SLC39A1 (solute carrier family 39 member 1)
- CNPY4 (canopy FGF signaling regulator 4)
- DHX35 (DEAH-box helicase 35)
- ZNF665 (zinc finger protein 665)
- PADI1 (peptidyl arginine deiminase 1)
- ZNF551 (zinc finger protein 551)
- ERO1A (endoplasmic reticulum oxidoreductase 1 alpha)
- UNC93B1 (unc-93B1 regulator of TLR signaling)
- COLGALT2 (collagen beta(1-O)galactosyltransferase 2)
- PROSER1 (proline and serine rich 1)
- RPAP1 (RNA polymerase II associated protein 1)
- SCGB2A2 (secretoglobin family 2A member 2)
- GSTCD (glutathione S-transferase C-terminal domain containing)
- GSTZ1 (glutathione S-transferase zeta 1)
- HIVEP3 (HIVEP zinc finger 3)
- LRP3 (LDL receptor related protein 3)
- LINS1 (lines homolog 1)
- SMPD2 (sphingomyelin phosphodiesterase 2)
- CPNE1 (copine 1)
- MCMBP (minichromosome maintenance complex binding protein)
- H2AC25 (H2A clustered histone 25)
- STUM (stum, mechanosensory transduction mediator homolog)
- HOPX (HOP homeobox)
- ERCC6L (ERCC excision repair 6 like DNA helicase)
- C14orf93 (chromosome 14 open reading frame 93)
- IL1RAPL2 (interleukin 1 receptor accessory protein like 2)
- CPNE7 (copine 7)
- MTA2 (metastasis associated 1 family member 2)
- APH1B (aph-1B gamma-secretase subunit)
- AGO4 (argonaute RISC component 4)
- RABL3 (RAB, member of RAS oncogene family like 3)
- NUDT2 (nudix hydrolase 2)
- DDN (dendrin)
- FAM204A (family with sequence similarity 204 member A)
- RPS6KA4 (ribosomal protein S6 kinase A4)
- NOD1 (nucleotide binding oligomerization domain containing 1)
- TSPAN5 (tetraspanin 5)
- LTBP2 (latent transforming growth factor beta binding protein 2)
- TAF15 (TATA-box binding protein associated factor 15)
- RNPEPL1 (arginyl aminopeptidase like 1)
- GTF2I (general transcription factor IIi)
- ADAP2 (ArfGAP with dual PH domains 2)
- HOOK2 (hook microtubule tethering protein 2)
- FAM163A (family with sequence similarity 163 member A)
- PHACTR4 (phosphatase and actin regulator 4)
- ALS2CL (ALS2 C-terminal like)
- CBL (Cbl proto-oncogene)
- TKFC (triokinase and FMN cyclase)
- LACTB2 (lactamase beta 2)
- ZNF747 (zinc finger protein 747)
- MUL1 (mitochondrial E3 ubiquitin protein ligase 1)
- ADAM15 (ADAM metallopeptidase domain 15)
- ERN2 (endoplasmic reticulum to nucleus signaling 2)
- CARD9 (caspase recruitment domain family member 9)
- PTPN4 (protein tyrosine phosphatase non-receptor type 4)
- TAB1 (TGF-beta activated kinase 1 (MAP3K7) binding protein 1)
- ADA2 (adenosine deaminase 2)
- PANX1 (pannexin 1)
- LRRC20 (leucine rich repeat containing 20)
- YY2 (YY2 transcription factor)
- GEMIN8 (gem nuclear organelle associated protein 8)
- GIT1 (GIT ArfGAP 1)
- SNRPN (small nuclear ribonucleoprotein polypeptide N)
- C22orf46P (chromosome 22 open reading frame 46, pseudogene)
- PBX3 (PBX homeobox 3)
- BATF (basic leucine zipper ATF-like transcription factor)
- RBM42 (RNA binding motif protein 42)
- CCNL2 (cyclin L2)
- HNRNPA3P1 (heterogeneous nuclear ribonucleoprotein A3 pseudogene 1)
